CRCGN008_HEPG2_24H:L03
Homo sapiens, Harmonizome dataset Carcinogenome Chemical Perturbation Carcinogenicity Signatures

methyl methacrylate 9.75 um perturbation at 24 h in HEPG2 (Carcinogenome)

Set type: small molecule perturbation
Association: gene-small molecule perturbation associations by differential expression of gene following small molecule perturbation
Measurement: gene expression by L1000 assay

Increased expression (251):
UBQLN2, CXCL2, HLA-DMA, NR1H2, ATP11B, STK10, CDPF1, CCDC85B, CHN1, CCL2, LPAR2, STIMATE, SRC, TBPL1, MAPKAPK2, STXBP2, GPATCH8, ST3GAL5, ADGRE5, INSIG1, XPO7, KIF5C, LIMD1, CHST11, SPAG16,
TIMM22, STMN3, OXCT1, PIGK, KCNN2, CDK19, MAFK, RELB, SPOCK3, PLEKHA5, TAC4, ANKS1B, SLC61A1, GNA15, ADAT1, RWDD3, RAPGEF4, CGRRF1, ALG6, SELENOT, CNKSR2, PSORS1C2, OPRK1, CASP8, GDPD5,
SLC25A13, SLC22A3, ACSL6, JTB, CBR3, R3HCC1L, FLVCR2, DMTF1, BCHE, SMYD5, EHD3, TXNDC15, ZEB2, GPR32, BTBD8, CXCL3, CHMP6, TCEAL2, ANO10, GZMB, FPGS, LOXL1, TBC1D22B, SLC66A3, TENT4A,
TRAT1, IL1RAP, DDA1, MCF2, SCAND1, NUDT1, SRI, VTI1B, VCAM1, DPYS, LRRTM4, RPA3, DENND3, IDUA, WFDC1, KIF5A, IMPACT, YOD1, SELE, IGHMBP2, GNG3, ENTPD6, HOXA1, SLC2A1, SLC14A1,
MYO1F, BGLAP, MLST8, GPR6, ALG8, SLC6A1, TRIAP1, PPP3R1, ZNHIT6, CCDC88C, ASMT, STK17B, RCN1, SMAD3, PIK3CG, CARTPT, ETS1, POP7, CYP39A1, LGR4, MFAP3L, COL21A1, RCL1, WFS1, GSPT2,
PLA2G2F, CD163L1, TREX2, COPS7A, TGM4, PDZRN4, TMEM156, NEMF, ZNF208, BOP1, MOGAT1, OARD1, EVI5, RSRC1, CRTAM, HTR1E, KCNA5, NFKBIB, GYPE, MAMLD1, RPF1, CASP2, ADI1, TAF13, ZBTB3,
CDIPT, DENR, IL1RAPL1, DGKB, STYK1, GP5, PLA2G3, IBSP, SLC45A2, LEFTY1, CD5L, PRND, GJA1, ATRNL1, QSOX1, MTF2, FOXO3, GLMN, GOLGA4, CCR8, TEX14, DNM3, CLDN18, PIGP, HTR2C,
PLEK, ZNF668, SRSF11, RCAN3, SLC6A14, TRIM58, AANAT, LXN, DDX51, CASS4, DENND1B, SECTM1, POLD4, TSLIG3A, PHF24, EPN3, GBP1, LPA, CDH8, MSH6, SLC25A37, GRWD1, APOBEC1, NSG1, TEP1,
HCRTR1, CWH43, GADD45GIP1, RRAGB, RRM2, HLA-DMB, RAD51C, DYNLT3, IL18RAP, CCDC90B, L2HGDH, SLITRK5, HOXA10, NEUROG3, CCL24, SLC49A3, CLN8, ARG2, PARP1, FUT4, G6PC3, KCNG2, ARID4B, FKBP3, HLA-DPA1,
POLR1D, TCIRG1, IFNGR1, TUSC3, SPRED2, NAP1L2, KLHDC2, TMEM259, WT1, RGS9BP, TENT5C, ACTR10, PTPN21, SMIM10L1, ATP13A2, UNC119B, LUM, PDE3B, DNASE2B, RABGGTA, KLRC4, PHLDA3, NTAQ1, PSORS1C1, CORT,
ADAM23

Decreased expression (202):
ARID5B, TLCD3A, HERPUD1, OXA1L, ANKRD10, RGS2, NRIP1, CRK, SUPV3L1, FBXL12, LOC124907782, GLOD4, ZNF274, TSKU, ZW10, ZNF606, CDK20, KIFBP, ZNF189, ERBB2, HYOU1, HINFP, ZNF671, ZNF586, PSMD2,
UGGT2, RIPOR1, NBEA, STC2, TRNAU1AP, SLC35C1, SHPK, DYRK3, FAM20B, KITLG, IL36A, PRPF8, PLOD3, FRAT1, NISCH, PCCB, EFNA1, KCNK1, RGL2, LAMA2, RBPMS, RPGR, MOK, CLK3, SKIC2,
POLR1E, SF3B2, TCF20, A4GALT, CSNK2B, CHKB, HSPB2, GSTCD, CCNH, TRIOBP, BBS1, ZXDC, ACOX2, TLN2, PCBP4, TRIM28, TXLNA, IFT46, BMP4, CARMIL1, ZFP36, IRS1, NT5C2, NAA10, NAA35,
DDB1, UGDH, NSMCE4A, KCNN3, ABCC8, H2BC21, ZNF324, MAP3K6, NLRP4, FZD4, ZNF747, REC8, MSTO1, INPP5E, MX1, RPS5, VPS11, KDM3A, CES2, FCHO1, SH3BP4, PSMB8, CNKSR1, SYF2, SLC25A20,
IFT88, PPP2R5E, KEAP1, HSF4, ADNP, FAM110A, SCYL3, RND3, PRKAB1, DCAF10, RCBTB1, SETD5, PIK3R3, IL13RA1, SFMBT1, COQ6, BBC3, GPR162, CA12, MMS19, SCGN, RAB36, SDK2, SP3, GPN2,
IPPK, BLCAP, GFOD1, E2F4, SOX9, ARL17B, YY1AP1, NINJ1, ZNF787, H2AC25, SLC16A2, C2CD3, ZNF444, FBLN2, APOBEC2, ABCB7, UBE3C, RBFA, RAC2, ZNF33B, DDX50, HYAL2, POLR2B, AMBRA1, IL6ST,
AMN, DPF2, DENND4C, ZNF778, AHDC1, CSRNP2, RAD54L2, TNRC6B, MLLT11, SNX15, HADHA, RPRD1A, KIAA0040, ZNF232, NEMP1, ZNF76, PPIP5K1, VEGFC, RING1, SLC16A6, MYL11, CSTF2, ZFTA, AQR, KLF7,
BACE1, BRD3, HOXC4, BCL7B, APOD, HMGCL, SNTA1, ACAD10, EVX1, RBM15B, SCMH1, KDM6B, FKBP6, SMAD2, WDTC1, GABPA, DYNC2I1, RBM47, HCCS, MICU1, SEC24C, INTS5, PDCD6IP, ASGR1, GSTM5,
ZCCHC14, TJP3
